Organism: Homo sapiens
Source: Enrichr library LINCS L1000 Chem Pert
Set type: genes differentially expressed after treatment with a drug or compound
Resource: https://clue.io/

Up-regulated or higher (136):
ABHD5, ABL1, ACBD3, ADH5, ADRB3, AIMP2, AKAP8, ALOX5AP, AOX1, ARHGAP28, ARID5B, ASRGL1, ATP2B1, BATF, BAX, BBS1, BCKDK, BCL2L14, BTBD2, BUB1, C11ORF48, C2CD5, C5, C6orf47, CA12,
CABP5, CACYBP, CAPN7, CASQ2, CBFA2T2, CCL25, CDC20, CDC25B, CDH3, CDHR1, CDK2, CDS2, CEP76, CFAP45, CFAP68, CHMP2B, CHRDL1, CHRND, CIZ1, CLCN7, CLEC4A, CLPX, CLTA, COL1A1, COL8A2,
CPD, CPNE1, CREBBP, CRISP1, CRISP3, CRK, CTDSP2, CTF1, CUL4B, DCAF10, DLGAP1, DLGAP4, DNAJB4, DNAJC22, DNAJC9, DNM2, DNMT3L, DPP3, DSG2, EEF1D, EIF1AX, EP400, EPOR, EPPK1, ERLIN1,
FAIM, FBXL6, FBXO9, FUT9, GFPT2, GHR, GLRX5, GMNN, GNA11, GNB5, GPR12, GRID2, IFT122, INF2, ING1, JUN, KCNK1, L1CAM, LAMB4, LEPROTL1, LHX6, MAIP1, MFSD1, MNAT1, MSH6,
MTMR8, MVB12B, MYOZ1, NAXD, NIPSNAP1, NOTCH1, NPHP4, OPRM1, PCNX4, PLXDC1, PMS2P3, PREPL, PTGER4, PTPN22, PWP1, RBM15B, RPL39L, RREB1, S100A13, SLC26A1, SLC27A3, SORBS3, SOX11, SPINK2, SPP1,
STX1A, SYK, TENT4A, TMEM258, TMT1A, TNPO2, TRIM13, XBP1, ZWILCH, ZWINT, ZXDC

Down-regulated or lower (61):
ABCB9, ABHD2, ABHD5, ACSBG1, ADAM3A, ADAMTS7, ADCK2, ADRA1A, AGGF1, ANO10, ARNT, BLOC1S1, BMAL1, BNC2, BTC, CALM1, CALU, CAMK4, CAPN10, CHN2, CHST3, CNNM3, CNOT4, CNPPD1, COL18A1,
COLGALT2, COX7C, CPA2, CYLD, ECPAS, ELP5, ETV5, FAM234B, FBLN2, FOXJ3, FUBP1, GABRR2, GAL, GFRA3, GGA1, GRN, HNRNPH2, ICAM3, IDE, IMPG2, INPP5B, JADE2, KIAA0319L, KRT10, LOC644450,
MLLT10, NAV2, PAPPA2, POLD4, PPP4C, QTMAN, RNMT, RTN3, TRAM2, UBE2A, WASHC3

Gene set: CPC006 VCAP 6H-BRD-A18763547-10.0
